Gene set: GSE239844 7 V 9 CRIZOTINIB HUMAN
Species: Homo sapiens
Database: Enrichr library RummaGEO DrugPerturbations 2025
Study: GSE239844
Set type: genes differentially expressed after treatment with a drug or compound
Resource: https://rummageo.com/

Up-regulated or higher (1060):
AADAC, ABCA12, ABCA3, ABCA4, ABCA8, ABCB11, ABCB4, ABCC6, ABCD3, ABHD8, ACAD8, ACADS, ACADSB, ACOX1, ACOXL, ACP5, ACSF2, ACSL3, ACSL5, ACSM3, ACSS1, ACSS2, ACVR1B, ADAM15, ADAMTS12,
ADCY1, ADCY6, ADGRD1, ADGRF5, ADGRG2, ADH1C, ADRA2A, AFDN, AGER, AGPAT3, AGR2, AHCYL1, AHCYL2, AJUBA, AK1, AK8, AKR1C2, AKR1C3, ALCAM, ALDH1L2, ALDH2, ALDH5A1, ALOX5, ALPK3, AMACR,
AMIGO1, AMN, AMOT, AMT, ANKRD6, ANKRD65, ANO5, ANTXRL, AP2A2, APCDD1, API5, APOH, AQP2, AQP3, AQP6, AQP7, ARFGEF1, ARFGEF3, ARHGAP12, ARHGAP20, ARHGAP35, ARHGAP42, ARHGAP44, ARHGEF10L, ARMC7,
ARNT2, ARRB1, ARSL, ASAH1, ASPH, ATF7IP, ATG13, ATG14, ATOH8, ATP11A, ATP13A4, ATP1A4, ATP5PB, ATP9A, B3GNT7, B3GNT8, BAAT, BAIAP3, BANK1, BCAM, BCAS2, BCL11B, BCL2, BCL7A, BECN1,
BEX4, BKGD, BLTP3A, BMP8B, BNIP3L, BPNT1, BRD9, BTC, BTG2, C16orf89, C16orf90, C1QTNF5, C5orf22, C8orf34, C8orf48, C9orf152, CACNG4, CACNG6, CADM4, CALCOCO2, CAMK2D, CAMK2G, CAPN13, CAPN8, CAPN9,
CASC3, CASD1, CASKIN1, CCDC106, CCDC127, CCDC149, CCDC47, CCDC6, CCDC8, CCDC85A, CD164L2, CD200, CD2AP, CD47, CD55, CD7, CD81, CDH5, CDIPT, CDKL2, CDKN2B, CEACAM1, CEACAM21, CEACAM4, CEACAM5,
CEACAM6, CEACAM7, CEBPA, CELF2, CELSR1, CELSR2, CEP20, CEP72, CERKL, CERS4, CFAP221, CFAP90, CFAP92, CFDP1, CHADL, CHD3, CHDH, CHIA, CHMP1B, CHMP4C, CHST8, CHURC1-FNTB, CIMAP3, CITED2, CLCN6,
CLDN1, CLDN10, CLDN16, CLDN8, CLEC16A, CLEC20A, CLIC6, CLINT1, CLN3, CLPTM1L, CLTRN, CMBL, CMYA5, CNDP2, CNKSR3, CNNM4, CNTD1, COA3, COASY, COL14A1, COL21A1, COL28A1, COL9A2, COQ7, CORO2A,
CPEB1, CPLX1, CPM, CPNE3, CPVL, CPXCR1, CR2, CRISP2, CRY2, CRYM, CSDE1, CST2, CSTA, CTNNA1, CTSC, CTSD, CTSH, CUEDC1, CXCL17, CYB5A, CYB5R2, CYFIP2, CYP11A1, CYP4F3, CYSTM1,
CYTH3, DAAM2, DCAF11, DCAF12, DCAKD, DCDC2, DDR2, DDX3Y, DENND2D, DEPDC7, DEPTOR, DGAT1, DGLUCY, DHCR7, DHRS1, DHRS13, DHRS7, DHRS9, DHRSX, DHX40, DIPK1B, DLC1, DLX4, DNAJC21, DNAJC5G,
DNALI1, DNPEP, DOCK3, DOCK9, DOK4, DOP1B, DPP10, DPP4, DPYSL2, DRAM2, DROSHA, DSEL, DSPP, DTX4, DUOX1, DUOX2, DUOXA1, DUOXA2, DUSP7, EAPP, EBAG9, EBF4, ECH1, ECM1, EFR3B,
EFS, EGF, EGFL7, EIF1AY, EIF4E1B, EIF4E3, EIF4G2, ELOVL5, ELOVL7, ELP3, EMP2, ENPP3, ENPP4, EPB41, EPB41L1, EPB41L3, EPB41L5, EPHX1, EPHX2, EPS8, ERBB2, ERC2, ERFL, ERGIC1, ERN2,
ESYT3, ETNPPL, ETV1, EVX1, EXOC3, EXOC5, FADS2, FAHD2B, FAM117A, FAM117B, FAM120A, FAM120AOS, FAM133A, FAM149A, FAM174B, FAM177A1, FAM184A, FAM8A1, FAM90A1, FASN, FASTKD3, FBLN2, FBXL7, FBXO25, FBXO34,
FBXO44, FBXO6, FCGBP, FCGRT, FCHO2, FEZF2, FIGNL2, FILIP1, FMO5, FMOD, FN3K, FNDC5, FNIP2, FOLR2, FOXA1, FOXA2, FOXJ1, FOXQ1, FRAT1, FSTL4, FUT8, FUZ, FXYD3, FZD5, FZD6,
GAA, GAB2, GALNT1, GALNT10, GALNT15, GAREM2, GAS2L2, GCG, GDAP1, GDAP2, GDE1, GDF7, GFRA2, GGCX, GGT6, GGTLC1, GIT1, GJB1, GK, GLB1L2, GLCCI1, GLDN, GLIS2, GLRX, GLUL,
GLYAT, GLYATL1, GNA14, GNAL, GNG7, GOLPH3, GOSR1, GPC3, GPC5, GPD1L, GPR12, GPR153, GPR156, GPR160, GRB7, GRIN3B, GRTP1, GSE1, GSR, GSTA4, GSTM1, GSTM2, GSTT1, GTF2H2C_2, GUCD1,
GUCY1A1, GYG2, HABP2, HACD2, HACD3, HDAC5, HDHD2, HENMT1, HERC6, HGD, HID1, HIP1, HIPK3, HLF, HMGCS1, HNF1B, HOOK3, HOPX, HOXC9, HOXD1, HPGD, HPN, HPX, HRCT1, HS1BP3,
HS3ST4, HS3ST5, HS6ST3, HSD17B6, HSFX1, HTR3A, HVCN1, ICAM2, ICAM4, ICAM5, ICE1, IDH1, IFT80, IGFBP4, IGSF3, IKBKB, IL20RA, IL20RB, IL37, IL6R, ILRUN, INAVA, INPP4A, INPP5D, IPCEF1,
IQCF6, IRX2, ITGA9, ITPKA, JADE3, JPH1, JUP, KAT2A, KBTBD11, KCNA3, KCNB1, KCNB2, KCND2, KCNG2, KCNIP3, KCNJ15, KCNK17, KCTD12, KCTD15, KCTD20, KDM1B, KDM5D, KHDRBS3, KIAA0319, KIAA0513,
KIAA0753, KIAA1217, KIF13B, KISS1R, KLF5, KLHDC2, KLHL13, KLK10, KLRG2, KRT23, KTN1, LAMP3, LAPTM4B, LBX1, LBX2, LDAF1, LDHB, LEMD1, LGALS3, LGI2, LGMN, LGR4, LGR6, LIFR, LIMD1,
LIN7A, LIPH, LMBRD2, LONRF1, LONRF2, LPCAT1, LPIN2, LRATD1, LRFN1, LRIG1, LRP3, LRP6, LRRC3, LRRC75B, LRRK2, LRRN4, LTK, LY6D, LY6E, LYRM9, LYST, MADD, MAG, MAGED4, MAGEH1,
MAGI3, MALRD1, MAP3K15, MAP4K1, MAP4K2, MAPK13, MAPK1IP1L, MAPK3, MAPRE2, MARCHF11, MARCHF6, MARCKSL1, MAT1A, MCCC1, MCCC2, MCF2L, MCTP2, MDK, MED10, MEGF9, METTL27, MFSD6L, MGLL, MICAL2, MIF4GD,
MINDY4, MKS1, MLLT6, MLPH, MLXIPL, MMP28, MRPL36, MRPL45, MRPS30, MSI2, MSLN, MTHFR, MTMR12, MTRR, MTUS1, MUC15, MUC20, MUSK, MVB12B, MXRA8, MYBPHL, MYCL, MYO10, MYO5C, MYO6,
MYRF, MYRIP, NADK2, NAPG, NATD1, NAV2, NCALD, NCMAP, NCOA2, NCOR2, NDNF, NEBL, NECTIN1, NEDD4L, NEIL2, NELL2, NEXMIF, NFATC1, NFATC4, NHLRC1, NINJ2, NIPAL4, NIPBL, NIPSNAP2, NKAIN2,
NLGN4Y, NLRP6, NMNAT3, NNT, NPEPL1, NPM2, NPPC, NPY1R, NR2E1, NRAS, NRBP2, NRIP3, NSUN2, NT5C3B, NUP155, OCLN, OGDHL, OLFM2, OR10H1, ORMDL3, OSBPL1A, OSBPL5, OTULIN, OTULINL, OVGP1,
OXCT1, PACS2, PAFAH2, PAH, PAIP1, PALM, PALM3, PANK3, PAQR5, PARD6A, PARD6G, PARM1, PARN, PARP14, PCCA, PCDH9, PCDHA4, PCDHB11, PCM1, PCSK9, PDCD6, PDE3B, PDE6B, PDE7A, PDK2,
PDS5A, PDXDC1, PDXK, PDZD2, PEG10, PER3, PEX6, PGAP3, PGBDF, PGGHG, PHF21B, PHF8, PHKB, PHYH, PHYKPL, PIGR, PLA2G4F, PLAAT4, PLAAT5, PLEKHA7, PLEKHB1, PLLP, PLPPR1, PLXNA2, PLXNB1,
PM20D1, PNMA2, PNMA3, PNMA6A, PNMA8A, PODXL, PODXL2, POLR2C, POU2AF3, PPFIBP2, PPIL3, PPM1A, PPM1L, PPM1M, PPP1R12B, PPP1R13B, PPP1R16B, PPP1R9A, PPP2R5A, PPP2R5C, PPP2R5E, PPP4R1, PRDM11, PRDM16, PREX2,
PRG2, PRKAA1, PRKAR2B, PRKCH, PRKCQ, PRKCZ, PRKX, PRODH, PROX1, PRR15L, PRR29, PRRT1B, PRSS8, PRTG, PSG11, PSG3, PSG8, PSTPIP2, PTGIS, PTOV1, PTPMT1, PTPN13, PTPRH, PTPRU, PXYLP1,
QPRT, RAB11FIP4, RAB12, RAB15, RAB26, RAB37, RAB3D, RAB40B, RAB5C, RADIL, RAI14, RAI2, RALGAPA1, RANBP9, RAP1A, RAP1GAP, RAPGEFL1, RAPH1, RASAL3, RASGEF1A, RASL10B, RBM47, RBPMS, RCOR1, RDH10,
REEP2, RETREG1, RGCC, RGMA, RGS7BP, RHBDL1, RHOBTB2, RHOT1, RHOU, RICTOR, RIMBP2, RIMBP3C, RIMKLA, RIMOC1, RNASE1, RNASE12, RND2, RNF138, RNF141, RNF157, RNF186, RNF19A, RNF225, ROCK1, RPRD1A,
RPS4Y1, RPS6KA2, RRAD, RSBN1, RTN4RL2, RTRAF, RUNDC3B, S100A4, SALL2, SAP30L, SASH1, SBK1, SC5D, SCAMP2, SCD, SCGB3A2, SCNN1B, SCNN1G, SDC1, SDHA, SDK1, SDR16C5, SDSL, SEC14L4, SEC14L6,
SEC23A, SEL1L3, SELENBP1, SELENOP, SEMA3D, SEMA4A, SEMA4G, SEMA5A, SEPHS2, SEPTIN3, SERHL2, SERINC5, SESN3, SFTPA1, SGCE, SGPP1, SGPP2, SH2D4A, SH3BGRL2, SH3GL2, SH3RF3, SHANK2, SHARPIN, SHE, SHF,
SIGLEC15, SIKE1, SIM2, SIPA1L3, SIRPB2, SLC12A7, SLC15A2, SLC16A5, SLC1A1, SLC22A17, SLC25A23, SLC25A24, SLC25A42, SLC29A4, SLC30A3, SLC30A9, SLC34A2, SLC35A3, SLC35D2, SLC38A4, SLC40A1, SLC43A1, SLC43A3, SLC44A4, SLC45A4,
SLC48A1, SLC5A7, SLC66A2, SLC6A18, SLC9A3, SLC9D1, SLCO4C1, SLFN12, SLFNL1, SMAD2, SMAD4, SMARCD3, SMARCE1, SMIM10L2B, SMTNL2, SNED1, SNTB1, SNX25, SNX30, SNX6, SOD3, SORL1, SORT1, SOX30, SOX6,
SPAG1, SPAM1, SPDEF, SPMAP2, SPMIP4, SPMIP8, SPNS2, SPNS3, SPPL3, SPRING1, SPTA1, SPTB, SPTBN2, SRCIN1, SRD5A1, SREBF1, SREBF2, SRP54, SRSF12, ST3GAL5, ST6GAL1, ST6GALNAC1, ST6GALNAC3, ST8SIA4, STARD10,
STAU2, STEAP1B, STK33, STX3, STYX, SUB1, SULT1A2, SULT1C4, SUOX, SUSD2, SYDE2, SYNDIG1L, SYNE1, SYT16, SYT3, TACC2, TAMALIN, TAPT1, TBC1D14, TBC1D3G, TBC1D4, TBL1Y, TCEA1, TCEAL2, TCF7L1,
TDRD10, TDRP, TEAD2, TENT4A, TENT5C, TEX9, THNSL2, THRA, THYN1, TKT, TM7SF2, TM7SF3, TM9SF2, TMBIM6, TMC5, TMC6, TMEM121B, TMEM135, TMEM150A, TMEM150C, TMEM163, TMEM170B, TMEM216, TMEM38A, TMEM41B,
TMEM50B, TMEM63B, TMEM64, TMEM80, TMPRSS4, TMPRSS6, TMSB15B, TMSB4Y, TMX1, TNNI3, TNS1, TNXB, TOB1, TOM1L1, TOX, TP53I11, TPGS2, TPPP, TRAM1, TRAM1L1, TRAPPC6B, TRAPPC8, TRAPPC9, TRIM24, TRIM29,
TRIM33, TRIM5, TRIM51, TRIM58, TRIP13, TRMT9B, TRNP1, TRO, TRPV6, TSG101, TSHZ1, TSNARE1, TSPAN12, TSPAN13, TSPAN2, TSPAN7, TSPOAP1, TTC6, TTC8, TTPA, TTR, TUB, TUBAL3, TXNDC11, TYW1B,
UBE2W, UBFD1, UBXN2B, UCHL1, UNC5A, UQCRC2, USP11, USP25, USP40, USP44, USP9Y, UTY, VAPA, VAV3, VEGFB, VEZF1, VILL, VPS35L, VPS37D, VPS4B, WDR17, WDR70, WDR91, WDTC1, WNK1,
WWC3, YBX2, YPEL3, ZBTB35, ZBTB44, ZDBF2, ZDHHC11, ZDHHC11B, ZDHHC2, ZDHHC21, ZFP37, ZFR, ZFY, ZGLP1, ZKSCAN2, ZNF114, ZNF214, ZNF215, ZNF219, ZNF24, ZNF285, ZNF354C, ZNF404, ZNF444, ZNF502,
ZNF512, ZNF518B, ZNF622, ZNF704, ZNF750, ZNF835, ZNF879, ZNF883, ZNRF1, ZSCAN5B

Down-regulated or lower (562):
A4GALT, ABCC4, ABCD4, ACSL4, ACSM4, ACTN1, ACTR1A, ADA, ADAMTS15, ADAMTS3, ADM2, ADRB2, AFG2A, AGMO, AGPAT4, AGTPBP1, AIFM1, AK8, AKNA, ALDH18A1, ALDH1A3, ALG13, AMMECR1, ANAPC2, ANGPTL2,
ANKLE2, AOX1, AP5S1, APMAP, AREL1, ARFGAP1, ARFRP1, ARL14, ARL4C, ARMCX1, ARMCX6, ARSJ, ASB6, ATF4, ATG4A, ATG7, ATOX1, ATP6AP1, ATP6V1G1, AVEN, AXL, B4GALNT4, BAK1, BASP1, BATF,
BAX, BCAR3, BCCIP, BCHE, BCORL1, BEX3, BMAL2, BRK1, C1GALT1C1, C2CD4C, C7orf25, C9orf78, CA9, CADM1, CANT1, CAP1, CAV2, CCBE1, CCDC107, CCDC32, CCDC80, CCDC85B, CCDC9B, CD163L1, CD274,
CD44, CDC42SE1, CDH11, CDK5RAP2, CDK6, CENPV, CERK, CGB2, CGB5, CGB8, CHRDL1, CHRFAM7A, CHST10, CITED4, CMC4, CMKLR2, CNTNAP3, COA4, COCH, COL5A2, COL6A2, COLGALT1, CORO2B, COX20, COX7B,
CPNE7, CPT1C, CRACDL, CRIM1, CRISPLD2, CSF1R, CSF2, CUL4B, CYB561D2, CYB5R1, DAPK3, DAW1, DDRGK1, DDX56, DHX32, DIAPH2, DISC1, DKK1, DLST, DNAJC15, DNM1, DOCK11, DOCK2, DOLPP1, DPH3,
DTX2, DZIP1, E2F7, ECE1, EEPD1, EFHD2, EIF4A1, ELF4, ELOVL1, ELOVL4, ELOVL6, EMD, EMP3, ENC1, ENOX2, EOLA1, EOLA2, EPB41L2, EPRS1, ERAP2, ERLIN1, ERP44, ERRFI1, ERVMER34-1, ESF1,
ETS1, EVA1A, EXOSC2, F8A2, F8A3, FABP5, FAM199X, FAM219A, FAM25G, FAM3A, FAM50A, FGFR1, FIGN, FKBP14, FKBP15, FKBP1A, FLNA, FNBP1, FOCAD, FOSL1, FOXL1, FPGS, FSCN1, FSTL3, FUBP3,
FUNDC2, FUT2, G0S2, GABRB3, GABRE, GAS6, GDI1, GFOD1, GINM1, GLIPR1, GLIPR2, GLRX2, GLT8D2, GNB5, GNG11, GOLGA8A, GOLGA8F, GPR176, GPRASP2, GPSM1, GPSM3, GPX3, GRHPR, GRID1, GSC,
GSN, GSTO1, GSTT2B, GTF3C4, GTPBP1, H2AC4, H2AJ, H2BC4, HDAC8, HERC4, HILPDA, HLA-DRB1, HLA-DRB3, HNRNPH2, HOXA1, HOXA2, HOXA3, ID4, IFFO2, IFI44L, IGFBP6, IKBKG, IL13RA1, IL13RA2, IL15,
ILDR2, INPP4B, INTS6L, ISG20L2, ISM1, ITGA6, ITGBL1, ITPA, IVNS1ABP, JARID2, JAZF1, JUN, KAT14, KIF20B, KIF3C, KLF10, KLF4, KLF7, KRTAP11-1, KRTAP2-3, L1CAM, LACTB, LAMB1, LAMB3, LAMP2,
LARP6, LAS1L, LAYN, LEPROT, LETM2, LHFPL3, LHFPL6, LHX1, LINGO2, LRRC8C, LRSAM1, LY6K, LY75-CD302, MAEL, MAGT1, MAP10, MAP7D1, MAP7D3, MAPKAP1, MAPRE3, MARCHF4, MARCKS, MB21D2, MCAM, MCTS1,
MED22, MED27, METRN, MGA, MGME1, MKKS, MKNK1, MLH3, MMGT1, MMP1, MORF4L2, MORN4, MOSPD1, MRPL41, MRPS2, MRRF, MSN, MT1E, MYL9, NAT8, NBDY, NCF2, NDUFV3, NETO2, NFKB2,
NKAP, NKD2, NKRF, NLRP1, NMT2, NOLC1, NONO, NOP56, NTMT1, NUDT2, NUP188, OCRL, P2RX5, PABIR2, PABPC4, PACRG, PAX8, PBDC1, PCDHA12, PCSK7, PDCD11, PDE4B, PDLIM4, PDZD11, PEA15,
PFAS, PFKP, PGM1, PGRMC1, PHF6, PHLDA1, PHPT1, PIP4K2A, PJA1, PLAA, PLAU, PLEK2, PLEKHO2, PLOD3, PMPCA, PNPLA3, POGLUT2, POLR1E, POLR3G, POP5, POPDC3, PPARGC1B, PPIB, PPIF, PPP1R15B,
PPP1R18, PPP3CA, PPP4R4, PPRC1, PRDM8, PRNP, PROB1, PROS1, PRPF4, PRPS1L1, PRR15, PRRC2B, PRSS23, PRSS51, PSMB7, PSMD10, PTGES2, PTGR1, PTPDC1, PUM3, PXMP2, QSOX2, RAB11FIP5, RAB13, RAB35,
RAB3B, RAB8B, RADX, RALB, RANBP6, RAP1GAP2, RAP2C, RAPGEF1, RASAL2, RASD2, RASL11A, RBMX2, RCL1, RECQL, RELL1, RELT, REXO2, REXO4, RFX8, RGPD1, RGPD2, RGS10, RGS20, RHBDL2, RNASEH2A,
RNF113A, RNF212, ROBO3, RORA, RP1L1, RPL26, RPL28, RPL3, RPL39L, RPL4, RPL6, RPL7A, RPL9, RPS4X, RPS6, RRAGA, RRP12, RTL8A, RXYLT1, S100A10, S100A11, SACK1G, SDC3, SDCBP, SEC14L3,
SEC61G, SEMA7A, SERPINA2, SERPINB9, SERTAD2, SFMBT2, SFR1, SH3BGRL, SH3BP4, SHISAL1, SIGMAR1, SIX1, SLC10A3, SLC25A14, SLC25A28, SLC25A43, SLC25A51, SLC2A1, SLC37A2, SLC38A5, SLC39A1, SLC9A7, SLF2, SMAD7, SMARCA1,
SMIM12, SMURF1, SNAI2, SNAPC4, SNRPB2, SNRPN, SNX12, SPARC, SPCS3, SPECC1, SPOCD1, SRGAP2B, SSBP3, SSC4D, SSR2, SSR4, STAG2, STAMBPL1, STARD13, STC2, STEAP1, STK10, STK35, STOML1, STRIP2,
SUMF2, SURF2, SURF6, SUSD1, SV2A, SYNJ2, TAF9B, TAGLN, TAGLN3, TAX1BP3, TBC1D13, TBC1D8B, TCAF1, TCEAL1, TCEAL4, TCEAL6, TCEAL8, TCEAL9, TGFB2, TGFBI, THBS1, THOC2, TINAGL1, TLCD3A, TLR6,
TMEM185A, TMEM187, TMEM250, TMEM65, TMOD2, TMSB10, TNFRSF12A, TNFRSF6B, TOR1A, TOR1B, TPM1, TRAPPC12, TRMT2B, TRMT6, TTF1, TUBA4A, TUBB2A, TUBB6, TWNK, TXN2, UACA, UAP1, UBE2A, UBE2E3, UBE2Q2,
UCK1, UCK2, UPF3B, USP20, UTP14A, VAMP7, VAV1, VCP, VGLL3, VHL, VPS16, VTI1B, WDR44, WDR54, WIPF1, WNT5B, XIAP, XPNPEP1, YWHAG, ZBED2, ZBTB33, ZC4H2, ZCCHC3, ZDHHC12, ZDHHC14,
ZDHHC24, ZFAND2A, ZFYVE27, ZGPAT, ZMYM1, ZNF229, ZNF280C, ZNF334, ZNF503, ZNF587B, ZNF793, ZYG11A
